Organism: Homo sapiens
Source: Harmonizome dataset Tahoe Therapeutics Tahoe 100M Perturbation Atlas
Set type: drug perturbation
Association: gene-drug perturbation associations by differential expression of gene following drug perturbation
Measurement: gene expression by RNA-seq

Increased expression (100):
PLOD2, VIM, FN1, TRIO, LDHA, ENO1, FNDC3B, MYH9, GAPDH, AHNAK, MT2A, CADM1, GBE1, NPM1, RPS8, TIMP3, HSP90AB1, EXT1, HNRNPA2B1, PSD3, CALR, HSP90B1, SOD2, SPOCK1, SLC39A14,
LGALS1, CALU, COL5A1, IFI6, RPL7, ACTG1, SQSTM1, COL6A3, KCNMA1, GOLGB1, ALCAM, TGFBI, RPL23, B2M, STAT1, SPTBN1, APP, JARID2, HSPA5, HSP90AA1, PARP14, EGFR, RACK1, RPL12, RPL11,
EIF4G2, HLA-E, YBX1, PGK1, HIVEP2, FTL, RPL5, SP100, COL3A1, RUNX1, HDLBP, GNAI3, MYL6, RPL18, S100A9, RPL4, YWHAZ, EEF2, ATXN1, CSDE1, TMSB10, EIF4A1, HNRNPH1, PABPC1, FLNA,
MARCKS, IFITM3, UBC, FAT1, RPS19, COL7A1, SMAD3, SFPQ, DST, FAM162A, TNFAIP3, PCBP2, NAP1L1, UBR5, TPI1, PPP1R15A, COL1A1, RBMS3, SKP1, RPS27A, MTDH, RPL17-C18orf32, JAG1, RPLP1, RPL3

Decreased expression (100):
- IGFBP3 (insulin like growth factor binding protein 3)
- SPARC (secreted protein acidic and cysteine rich)
- SERPINE1 (serpin family E member 1)
- STC1 (stanniocalcin 1)
- CXCL8 (C-X-C motif chemokine ligand 8)
- TMEM158 (transmembrane protein 158)
- ADAMTS6 (ADAM metallopeptidase with thrombospondin type 1 motif 6)
- TM4SF1 (transmembrane 4 L six family member 1)
- HMGA2 (high mobility group AT-hook 2)
- F3 (coagulation factor III, tissue factor)
- SEMA5A (semaphorin 5A)
- HYCC1 (hyccin PI4KA lipid kinase complex subunit 1)
- EGR1 (early growth response 1)
- ITGA2 (integrin subunit alpha 2)
- CLMP (CXADR like cell adhesion molecule)
- PHLDA1 (pleckstrin homology like domain family A member 1)
- PDIA3 (protein disulfide isomerase family A member 3)
- ERRFI1 (ERBB receptor feedback inhibitor 1)
- DPYD (dihydropyrimidine dehydrogenase)
- NKAIN3 (sodium/potassium transporting ATPase interacting 3)
- MRPS6 (mitochondrial ribosomal protein S6)
- P4HB (prolyl 4-hydroxylase subunit beta)
- COL1A2 (collagen type I alpha 2 chain)
- OXR1 (oxidation resistance 1)
- FTH1 (ferritin heavy chain 1)
- CYB5R3 (cytochrome b5 reductase 3)
- ANTXR2 (ANTXR cell adhesion molecule 2)
- BNC2 (basonuclin zinc finger protein 2)
- VEPH1 (ventricular zone expressed PH domain containing 1)
- MAP1LC3B (microtubule associated protein 1 light chain 3 beta)
- ATP13A3 (ATPase 13A3)
- SQLE (squalene epoxidase)
- SIPA1L3 (signal induced proliferation associated 1 like 3)
- NRP1 (neuropilin 1)
- RFX8 (regulatory factor X8)
- VMP1 (vacuole membrane protein 1)
- CDH13 (cadherin 13)
- TMEM41B (transmembrane protein 41B)
- COG5 (component of oligomeric golgi complex 5)
- INHBA (inhibin subunit beta A)
- TPM4 (tropomyosin 4)
- ABI3BP (ABI family member 3 binding protein)
- RAI14 (retinoic acid induced 14)
- IQCJ-SCHIP1 (IQCJ-SCHIP1 readthrough)
- PTPN12 (protein tyrosine phosphatase non-receptor type 12)
- PTGS2 (prostaglandin-endoperoxide synthase 2)
- FBXL13 (F-box and leucine rich repeat protein 13)
- WASF2 (WASP family member 2)
- ITGB3 (integrin subunit beta 3)
- RNF168 (ring finger protein 168)
- GLIS3 (GLIS family zinc finger 3)
- DDX17 (DEAD-box helicase 17)
- RND3 (Rho family GTPase 3)
- PFN1 (profilin 1)
- PLAUR (plasminogen activator, urokinase receptor)
- LIMS1 (LIM zinc finger domain containing 1)
- POSTN (periostin)
- TRPS1 (transcriptional repressor GATA binding 1)
- HMGA1 (high mobility group AT-hook 1)
- ATP1B3 (ATPase Na+/K+ transporting subunit beta 3)
- FOSL1 (FOS like 1, AP-1 transcription factor subunit)
- NUCB2 (nucleobindin 2)
- OSMR (oncostatin M receptor)
- ATM (ATM serine/threonine kinase)
- SRPK1 (SRSF protein kinase 1)
- FRMD4A (FERM domain containing 4A)
- MTSS1 (MTSS I-BAR domain containing 1)
- COL6A1 (collagen type VI alpha 1 chain)
- SGIP1 (SH3GL interacting endocytic adaptor 1)
- TOP2A (DNA topoisomerase II alpha)
- IBTK (inhibitor of Bruton tyrosine kinase)
- TAPBP (TAP binding protein)
- SUPT3H (SPT3 homolog, SAGA and STAGA complex component)
- KLF6 (KLF transcription factor 6)
- TUBB6 (tubulin beta 6 class V)
- PTBP3 (polypyrimidine tract binding protein 3)
- IL1B (interleukin 1 beta)
- ARHGAP29 (Rho GTPase activating protein 29)
- APOLD1 (apolipoprotein L domain containing 1)
- PDLIM5 (PDZ and LIM domain 5)
- INSIG1 (insulin induced gene 1)
- EDIL3 (EGF like and discoidin domains 3)
- CCND1 (cyclin D1)
- IL6 (interleukin 6)
- CSGALNACT2 (chondroitin sulfate N-acetylgalactosaminyltransferase 2)
- KDM7A (lysine demethylase 7A)
- DOCK5 (dedicator of cytokinesis 5)
- DNER (delta/notch like EGF repeat containing)
- TFPI (tissue factor pathway inhibitor)
- ITGA11 (integrin subunit alpha 11)
- RGS17 (regulator of G protein signaling 17)
- ARL4C (ARF like GTPase 4C)
- GARS1 (glycyl-tRNA synthetase 1)
- GPCPD1 (glycerophosphocholine phosphodiesterase 1)
- AVL9 (AVL9 cell migration associated)
- DLG1 (discs large MAGUK scaffold protein 1)
- RNF13 (ring finger protein 13)
- FAF2 (Fas associated factor family member 2)
- PACS1 (phosphofurin acidic cluster sorting protein 1)
- SEC61A1 (SEC61 translocon subunit alpha 1)

Set: LJI308_HS-578T
LJI308 perturbation in HS-578T cell line (Tahoe Therapeutics)
